Organism: Homo sapiens
Source: Harmonizome dataset NIBR DRUG-seq U2OS MoA Box Gene Expression Profiles
Set type: drug perturbation
Association: gene-drug perturbation associations by differential expression of gene following drug perturbation
Measurement: gene expression by RNA-seq

Decreased expression (1):
- PDIA5 (protein disulfide isomerase family A member 5)

Gene list: AB-11-AY75_0.01uM
Dose=0.01uM, 5-(2,5-Dimethyl-pyrrol-1-yl)-2-hydroxy-benzoic acid, Pin1 Inhibitors targeting PIN1 (Novartis, 776870)
Link: https://pubchem.ncbi.nlm.nih.gov/compound/776870
